Set: EPHA4 KNOCKOUT MOUSE GSE34430 SAMPLE 1989
Species: Mus musculus
Database: KEA3, kinase perturbations GEO library
Content: genes that change after a single kinase is perturbed (GEO study)

Genes (299):
Tas2r138, Or4k5, Mvk, DEFB119, Gng8, OR7C1, INS, Eml2, Lmcd1, Fbxo30, Gtf3c6, Or2a5, LOC100505841, TAS2R40, Zbtb39, Sycp1, Kcng4, Tdg, Btf3l4, Slc30a8, Vtcn1, Tmprss5, Serpinb2, Dmp1, Pcdha3,
CYP2C9, Zbtb3, Cd84, Fhip2a, Slc10a5, Ucp1, Ankrd7, Fam50b, Rpl14, Casp3, Crybb3, Trdmt1, Pcdhgb6, Otor, Or6c2, OR2M5, C2ORF40, Crcp, Ninj1, Mrgprx2, Chodl, Vamp5, Nucleolin, Or8d1, Tlr8,
Tnfsf11, Psmb9, Tnni1, SERPINB4, Znhit2, OR14C36, H1f2, OR7G1, Or5ap2, Nt5c, Or2d2, OR8G5, Kcnj2, Steap1, Sqor, Tead3, Alox15, Slc18a3, Hif1an, Sft2d1, Clmn, Sema6a, Pxmp2, Tmem98, Or1a1,
Nme4, Mnd1, Cbr3, Cyp2e1, Taf13, H2aj, Dydc1, Osgepl1, Atp10b, Phldb1, Igfl3, Or52h1, Hormad1, Lcp1, Gsn, Or6c76, Pcdhgb1, Ropn1l, Prkcsh, Or51f2, Atp4b, Ppp1r1c, Gjb1, Dpm1, Or11h4,
Cyb5rl, CYP3A5, Chrm2, Tm2d1, Chat, OR4C46, Kif1c, Cirbp, Dynlt4, Sp1, Crygb, Rps20, Nppc, Nop53, Ddx3y, Nanos2, Arsg, Il27, Cops8, Sfn, C10ORF10, Mcam, Nsmce3, SLCO6A1, Pdcd10,
Or52j3, P2ry13, Ccdc14, Efnb3, Klc2, Socs6, Taldo1, Fam174a, Slc10a4, Tlr2, C21ORF91, Insig1, Cd2, Sp7, Sv2b, Trim36, Phyhd1, Chchd5, Trim69, Arl6ip4, Mcm6, Htatip2, Igfbp4, Ssbp1, SERPINB1,
Hoxa11, Taar6, Ramp1, Cd79b, Ccnb1, Or4a15, Nudt2, Myh4, Taar9, OR2Z1, Zfp296, Nkapl, Hspb3, CYP4A11, C1QTNF9B, Polr3g, Timm17a, Moap1, Taf7, Pign, CYP2C8, Glo1, Rcan3, Or8k1, Or56b1,
Mrps28, Hacl2, Grk5, Rxfp4, Upp2, Hspa2, S1pr5, Hoxd10, Ccdc122, Vldlr, OR5H2, Trdn, Gemin8, Prss35, Psma3, Ggct, C15ORF40, Pkd2l1, OR5L1, Or52n4, Or6c70, Igfbp2, Apoa5, Pon3, Sytl2,
Bcdin3d, Ak1, Or9i1, Or4c12, Adamts4, Zdhhc23, Tfb1m, Ccr10, Eaf1, Creb5, Or5b12, Spata9, Fabp7, Trp53inp2, OR4A16, Tmem97, Nubpl, Tgif2, Slc41a3, Drap1, Taok3, Sgpp2, Myoc, Fabp4, Slc43a2,
Cd36, Dbi, C15ORF48, Cnr2, Rab7b, OR8H1, Gca, Hsd17b2, ZNF595, Or4e2, Apbb1ip, Ascl3, Or6b1, Morf4l2, Glod5, Sprr3, Efhd1, Hebp2, Ckb, Tmem151a, Tesc, Rhog, Akirin2, S100a6, Gpr87,
Hebp1, Epha4, Usf1, Sec61b, C12ORF56, CLEC4C, Psat1, Or9q2, Fabp5, Aasdhppt, Cfhr1, Scn9a, Ccl28, Wipf1, St8sia4, AKR1C3, Ccdc28b, Or4d11, Adam29, Tnfsf13b, Exosc6, Slc39a7, Nfe2l3, Tubb2b, Slc45a3,
Gmnn, Ccdc34, Ppp1r14a, Rnase9, Wdr70, Mageh1, Efna2, Nkx2-2, Esco2, Elovl7, Tbc1d8b, Atp6v1e2, Mphosph8, Opalin, Ms4a2, Ccdc70, Or5k1, Fabp1, Dhcr24, Cd5l, Atp1b4, Cabp7, Dnpep, Or4k15
